FLT3 knockdown 96h PC3
Homo sapiens, Enrichr library L1000 Kinase and GPCR Perturbations

Set type: genes differentially expressed after knockdown, knockout, mutation or overexpression of the named gene
Resource: https://clue.io/

Up-regulated or higher (300):
HLA-DPA1, SYT17, CRB1, UBE2D1, ZNF143, POLL, IL12A, PRDM14, ATP6AP2, PLEKHJ1, SCAND2P, SSTR1, WASL, FARS2, DAPK1, ADAMTSL4, CCT8L2, CABP5, TPM4, MIER2, ESRRB, TSEN2, SPEF1, WDR45, LOC100294145,
SIRT7, FGF20, LMAN1, OSBPL11, ZNF280B, MTRF1, RPS28, TTI1, SLC22A7, KATNIP, IL21, GRIN1, WSCD2, TUBB4A, RTL8A, SPTLC3, PCDHA5, CTNNA3, NTN1, CHRNA4, CTNS, BNIP2, TBR1, CR2, RBBP6,
UNC5B, PDYN, H2BC21, TNKS2, LRRC23, HOXC13, RAB7A, PTCH2, MYDGF, H2AC13, TBC1D29P, ATP2B3, ALX4, TIMP2, CRTC1, IGF2-AS, FRMPD4, MKRN3, HAUS5, ZNF280D, SEMA3C, HTR6, TRAPPC3, IL18BP, IGFALS,
DAXX, PTGFR, SLC6A7, PDLIM1, DECR1, MRTFA, MAP3K13, IK, PDE4A, SERPINB3, LSR, ACTA1, ADRA1A, KIF1C, RB1CC1, CLK3, ACTN1, RPS16, IZUMO4, SLC26A1, TET3, C22orf46P, BAIAP2, ZFP2, BLCAP,
EGFR, GTPBP1, TCP10L3, EXTL1, CRYBG2, SAA4, RPL15, LARP4B, CLUH, KLF17P1, YY1AP1, EML3, ATP2B2, TMEM258, ST7, RNLS, CARD14, WDR7, ANKMY1, ANKRD11, RNF187, PSMD9, SYN1, COX6A2, GRTP1,
NSD3, ENTREP2, ACTA2, BZW2, MAST3, NOVA2, FAM182B, SOX4, JUNB, TTLL12, PRKCE, NOL3, TAS2R4, DSTYK, SDHA, GP1BA, H2BC10, GABRR2, OR7C1, SLC6A11, HLA-DQB1, NOP16, PNPLA6, MYOZ3, GAPDHS,
ARID5B, CDH8, MAP1LC3C, INKA2, NCOA3, HCN2, HOXA4, TRMT1L, CDKL3, PRMT7, TEAD3, DGCR8, CHN1, NUDT7, KIR3DL3, EPHB3, IFT27, NDST3, CBLB, FCN2, LIPA, WNT2B, NBR2, TNS4, UNC93A,
PSG11, SEZ6L, NTHL1, DMD, SPTBN4, LOC100506571, CPN1, ARMH3, HAAO, PAPPA, POLR3D, PLLP, FDFT1, GDF11, GRIP1, CHRND, NFATC4, GATB, GADD45A, CAB39L, VPS13D, TAF7L, GGA1, MEF2D, MLL4,
WARS2, UPF3B, MAPK8IP3, PDGFRB, RBMXL2, TMEM212, TMA7, PCGF2, HNRNPA2B1, SERINC3, HIF3A, TTLL7, DFFB, CDKN2A-AS1, FLJ20712, VGLL1, ATRX, SOX30, RAD50, KCTD13, DLG4, OTOF, MARK1, SLC16A8, ZNF177,
LOC400084, SRD5A2, CST8, MAFK, HOXC8, SLC12A5, PRPF40A, SDK2, ATP5F1B, HPCA, REC8, OR12D2, STXBP5L, CLUL1, FAM193A, SLC1A2, ZSCAN9, PKD1L1-AS1, RPS20, FXYD7, PPARD, PGAM1, MADD, MSH3, CTAGE9,
POFUT1, HOMER2, HLA-A, RRAD, SPATA6L, TXLNG, UFM1, LILRA4, HYDIN, UPK3B, TESPA1, LAMTOR2, CEACAM21, GTF2F2, C5, LOC440792, CBY1, SLC25A6, PDX1, MGAT5, WDFY3, POLR2F, GPR4, TMEM238L, MADCAM1,
DBH, RAB23, DMXL2, ALDOC, CACNB1, ACADL, KDM3A, SLC9A1, DOCK9, CCDC181, HOXA6, MAP2K5, SFRP5, GATA2, RAP1GAP, NGB, HTR2C, TRIM31, ENG, MASP2, MMACHC, NPY6RP, MVP, ZNF778, PRAF2

Down-regulated or lower (300):
SCLY, GP5, KLRD1, CLCN2, GFM1, PDE12, WSCD1, MPI, SLC30A10, FCGR1A, PPIA, CDK4, CDC6, HFE, UROS, ZNF174, ENDOU, PKLR, GIPR, ARHGAP15, NCLN, LBR, OR2S2, NCKIPSD, LMO1,
CABYR, SAP130, ABCC2, CRHR2, RPL7, MRPS2, LTK, MFSD6, PFDN5, MSH6, LINC00837, LOC100127886, TRMT61A, HSF2, SLC35F2, DNM1L, SNRNP40, RFC5, DCTN2, EDC3, SCNN1D, SERPINB6, DYNC1LI1, ADCY10, TMEM183A,
SETD3, SLCO1A2, DELEC1, STXBP2, ZNF695, RINT1, RPN1, TRIP13, OSGIN2, PTPN12, ZNF407, NR1I2, HSPA12A, RPLP0, USP1, RPS13, ERO1A, SOS2, ZNF556, GTSE1, NR2F6, SPR, ITGB1, MXD1, RPS19,
DHX34, PTDSS2, ADAM18, EPB41L4B, PFDN4, DIAPH3, ATP6V0A2, BACE2, SPATA31C2, ANXA7, ZNF362, PSMA5, OR1D2, HTR1E, HS3ST3B1, PTGIS, C2CD5, POLR2L, NPHP1, OGFOD1, TRPC1, C14ORF56, EDRF1, ERCC6L, MAPK8IP2,
NOL12, SNX6, ARHGAP11A, FUBP1, ACAT2, UBR7, SIRPB1, HACL2, DNM1, OR1A1, CNR1, SGCB, AURKA, NUP85, TAS2R13, ENOPH1, ZNF674, HTR1D, ZNF471, SEC31B, OR1G1, SMU1, ADGB, AGO2, CXCR2,
GPR12, PKNOX1, ZBTB5, CTAGE1, CDC25C, SAP30, ZIC4, PDPR, POMGNT1, DNA2, OR2F2, ACHE, OR7A10, TAF6L, GUCA1B, MVD, CREB1, TINF2, GSC2, RPS29, RPS3, PPP2R5A, RPS24, SYPL1, SRBD1,
HSPA8, HPF1, RPL41, LOC284244, SLC13A3, LYSET, EED, ALK, RAB2A, TIMELESS, FKRP, LINS1, RPL32, POLR2C, CDC7, APOO, TCF25, DCAF17, SLC35F6, GTF3C2, PPM1G, JAK2, TAS2R16, SLC25A31, POGK,
RFPL3S, CEACAM3, LIMD1, SCAF11, UBTF, TASOR, MCM3AP, AP4E1, SLC34A1, BRCA1, CYP4A22, BLZF1, TMEM50A, SLC35B1, CADPS, FPR2, SMIM2, CDC20, LOC100130331, POLQ, FSCN2, BMPR1A, MCHR1, NRP2, PTPRJ,
CDC45, GHSR, VENTXP1, MTMR1, TEDC2, KRTAP4-7, RBP3, IFNA8, LGALS13, MGC4859, GNAT3, PRPS1L1, NUCB2, TAS2R7, PIMREG, NSUN7, ACR, CPSF4, IFNA1, AKAP4, PIDD1, PIGC, MCM3, NADK, MRPS16,
RET, CLN6, LMOD1, H3C1, LOC1720, MATR3, MAGEB1, ALDOA, CBLC, LCOR, YTHDC2, CLTC, CINP, VCPIP1, BUB1, CCNF, ZFYVE21, RFC1, SGCG, ZNF586, ATP8B3, CHMP6, GYPB, GLRA1, RPS12,
CA5B, EVX1, GARNL3, RPS14, FMO6P, GP6, TUBB2B, RPL23A, ERCC2, ATP1B1, SCN11A, TRAFD1, SUZ12, TPO, PSMD14, ARL2, XYLB, EXOSC1, PBOV1, PIN1, PCDHB8, KCNC2, OR2J2, EXOSC2, CLCC1,
XPNPEP1, FANCI, VCP, NFYA, AGGF1, RPS18, CEP135, HRH4, MBOAT7, LDHAL6B, EXOSC9, KRTAP1-3, PLK4, MARCHF7, CNOT2, OGFOD2, ACO1, NOC4L, PADI4, RPS15A, PLA2R1, LATS1, RBMX, HCRTR1, BCAP29
